Gene list: 24hr rifampicin
Species: Rattus norvegicus
Database: Enrichr library TG GATES 2020
Set type: genes differentially expressed in rat or human cells and tissues after a compound
Resource: https://toxico.nibiohn.go.jp/english/

Genes (242):
Lrrn4, Hsf2, Fhl2, Slc13a4, Cldn10, Irf9, Igfbp2, Nme1, Grb10, Il1b, Vwa8, Bhlhe40, Rtl6, Uba5, Plcxd2, Vegfa, Mphosph10, Parp12, Srsf1, LOC102547700, Nop53, Gnl3, Gclm, Tmem79, Umps,
Klhl24, Reep5, Cdkn2aip, Igtp, Smim48, Rbpj, Helz2, Ube3a, Simc1, Crot, Rnpc3, Plekhh2, Arhgap12, Zfp266, Ctdspl2, Fasn, Rapgef4, Lgsn, Syap1, Usp15, Irf7, Scd, Pkdcc, Tagln, Tstd3,
Gas5, HBA-X, Vnn1, Tubb4b, Hmgcs1, Net1, Nrbp2, Cxcl13, Mvd, Lce3d, Casp8ap2, Mtmr7, Fzd4, Fabp5, Cyp4a3, Acss2, Tsc22d2, Stk4, Plin2, Sqle, Ednra, Wasl, Erg28, Cebpg, Socs5,
Irf2, Acat2, Lrrc59, Akr7a3, Sparcl1, Tap1, Hsd17b7, Tent5c, Ptpn12, Decr1, Rictor, Spidr, Eif4e3, Exoc5, Slc25a44, Pde4b, Pex19, Nup58, Pygl, Smpd3, Cyp51, Serpina7, Ech1, Tom1l2, Clec14a,
Zc3h11a, Ube2g2, Sumf1, Acvr2a, Tnfsf13, Stac3, Asxl2, Ifnar2, Camkk2, Hacl1, Acvr1, Abcb1a, Smyd4, Gtf2f1, Hmgcr, Cblb, Wfdc21, Lss, Msmo1, Pabpc1l2a, Tnfrsf9, Anxa1, Smarca5, Rprm, Slco1a6,
Slc9a6, Tubb5, Nit1, Ca3, Fdft1, Ppil1, Mcm10, Ahctf1, Plxnb1, Acly, Tbc1d14, Mx2, Hsdl2, Itgae, Polg, Eci1, Gde1, Cpt1a, Ebna1bp2, Caprin1, Idi1, Abhd3, Pelo, Spon2, Ankrd13c,
Pkn1, LOC100912093, Phlpp1, Tle1, Pbrm1, Csrp1, Slc6a9, Nampt, Eif4b, Pbk, Acaca, Hyls1, Lpl, Lyz2, Rnf139, Ube3al1, Ctf1, Klhl9, Pla2g12a, Gpc3, Mdh1, Slc4a4, Slco1a4, Tpst1, Rab30,
Gbp2, Tkfc, Ppp2r5c, Elf1, Ppp1r12a, Dcn, Pklr, Lig4, Hes1, Mcm6, Cyp8b1, Gadd45a, Krcc1, Tent4a, Fndc4, Aldh1b1, Acsl5, Otud1, Tsc22d1, Ube2d3, Zfp426, RGD1559600, Elovl6, Plekhf2, Ccdc66,
Il6r, Lox, Thrsp, A2ml1, Prxl2c, Gpr146, Ggct, Gal3st4, Cyp7a1, Eif2ak2, Pcsk9, Creld2, Pnpla7, Sfmbt1, H6pd, Pcbp4, Cyp26b1, Tslig2, Icoslg, Srrm2, Tspyl4, Sub1, Ifi44, Cyfip2, Nr1d2,
Tgfb3, Cyp3a23-3a1, Id2, Zfp770, Lurap1l, Slc6a13, Rrm1, Gpm6a, Dhdds, Elf2, Tln2, IRGM1, Dtx3l, Ssr1, Cd320, Slc16a13, Anpep
